Organism: Homo sapiens
Source: Harmonizome dataset LINCS L1000 CMAP Signatures of Differentially Expressed Genes for Small Molecules
Set type: small molecule perturbation
Association: gene-small molecule associations by differential expression of gene following small molecule perturbation
Measurement: gene expression by L1000 assay

Increased expression (86):
1060P11.3, ADAM10, ANKRD36B, AREG, ASPN, BCL11A, CCN2, CD55, CDC25B, CDH1, CDK19, CEBPD, CHGB, CLEC2B, COL10A1, COL11A1, CRABP1, CXADR, DCN, DKK3, EMP1, EPAS1, F2RL1, FZD5, GNLY,
GSE1, H1-2, H2AC6, H2BC12, H2BC5, HS2ST1, IGHM, IRS2, ITGBL1, JAG1, KIZ, KRT18, LGR4, LOC100272216, LUM, LXN, MAGEA3, MAN1A1, MT1E, MT1F, MT1G, NOX4, NPIPB3, NT5E, NTS,
OSBPL10, PAM, PDE9A, PLCB1, POLD4, PTGIS, QPCT, RAB31, RBP1, REG1A, RNASE6, RNF144A, S100A8, SAT1, SELENOP, SERPINA1, SERPINB1, SERPINB9, SERPINF1, SEZ6L2, SH3BGRL, ST6GAL1, STAR, STON1, SULF1,
SYT1, TCIM, TFPI, TPP1, TRIB2, TRIM2, TSPAN7, VAV3, VCAN, ZMYM2, ZNF277

Decreased expression (84):
- AKR1B10 (aldo-keto reductase family 1 member B10)
- ANXA6 (annexin A6)
- ATAD2 (ATPase family AAA domain containing 2)
- ATF5 (activating transcription factor 5)
- BNIP3 (BCL2 interacting protein 3)
- CALML5 (calmodulin like 5)
- CCNE2 (cyclin E2)
- CCNF (cyclin F)
- CDC25A (cell division cycle 25A)
- CDC42 (cell division cycle 42)
- CDC6 (cell division cycle 6)
- CDK1 (cyclin dependent kinase 1)
- CDK2 (cyclin dependent kinase 2)
- CENPU (centromere protein U)
- CEP55 (centrosomal protein 55)
- CLU (clusterin)
- COL9A3 (collagen type IX alpha 3 chain)
- CSE1L (chromosome segregation 1 like)
- DDIT4 (DNA damage inducible transcript 4)
- DONSON (DNA replication fork stabilization factor DONSON)
- DTL (denticleless E3 ubiquitin protein ligase adapter)
- EIF5A (eukaryotic translation initiation factor 5A)
- ENO1 (enolase 1)
- EXO1 (exonuclease 1)
- FANCI (FA complementation group I)
- FEN1 (flap structure-specific endonuclease 1)
- GATM (glycine amidinotransferase)
- GINS1 (GINS complex subunit 1)
- GINS2 (GINS complex subunit 2)
- GTSE1 (G2 and S-phase expressed 1)
- HAT1 (histone acetyltransferase 1)
- HELLS (helicase, lymphoid specific)
- HSPA5 (heat shock protein family A (Hsp70) member 5)
- HSPD1 (heat shock protein family D (Hsp60) member 1)
- ID1 (inhibitor of DNA binding 1)
- KIF20A (kinesin family member 20A)
- KRT7 (keratin 7)
- LIG1 (DNA ligase 1)
- LRIG1 (leucine rich repeats and immunoglobulin like domains 1)
- LTB (lymphotoxin beta)
- MAP7 (microtubule associated protein 7)
- MATN2 (matrilin 2)
- MCM10 (minichromosome maintenance 10 replication initiation factor)
- MCM3 (minichromosome maintenance complex component 3)
- MCM5 (minichromosome maintenance complex component 5)
- MELK (maternal embryonic leucine zipper kinase)
- MYBL1 (MYB proto-oncogene like 1)
- MYBL2 (MYB proto-oncogene like 2)
- MYCBP (MYC binding protein)
- NAT1 (N-acetyltransferase 1)
- NCAPG (non-SMC condensin I complex subunit G)
- NEMP1 (nuclear envelope integral membrane protein 1)
- NET1 (neuroepithelial cell transforming 1)
- NUP107 (nucleoporin 107)
- NUP62 (nucleoporin 62)
- PAICS (phosphoribosylaminoimidazole carboxylase and phosphoribosylaminoimidazolesuccinocarboxamide synthase)
- PARP2 (poly(ADP-ribose) polymerase 2)
- PBK (PDZ binding kinase)
- PCNA (proliferating cell nuclear antigen)
- PHGDH (phosphoglycerate dehydrogenase)
- PITX1 (paired like homeodomain 1)
- PLOD2 (procollagen-lysine,2-oxoglutarate 5-dioxygenase 2)
- PRC1 (protein regulator of cytokinesis 1)
- PRPF4 (pre-mRNA splicing tri-snRNP complex factor PRPF4)
- PSMC3IP (PSMC3 interacting protein)
- RAD51 (RAD51 recombinase)
- RFC2 (replication factor C subunit 2)
- RFC4 (replication factor C subunit 4)
- RNASEH2A (ribonuclease H2 subunit A)
- SHCBP1 (SHC binding and spindle associated 1)
- SMC2 (structural maintenance of chromosomes 2)
- SPC25 (SPC25 component of NDC80 kinetochore complex)
- SPP1 (secreted phosphoprotein 1)
- SRM (spermidine synthase)
- STMN1 (stathmin 1)
- TACC3 (transforming acidic coiled-coil containing protein 3)
- TACSTD2 (tumor associated calcium signal transducer 2)
- TAGLN2 (transgelin 2)
- TIMELESS (timeless circadian regulator)
- TNC (tenascin C)
- TNFAIP3 (TNF alpha induced protein 3)
- TYMS (thymidylate synthetase)
- ZWILCH (zwilch kinetochore protein)
- ZWINT (ZW10 interacting kinetochore protein)

Set: BRD-K57282030_JW-7-24-1_HS578T_24_h_1.11_um
